Organism: Homo sapiens
Source: Harmonizome dataset LINCS L1000 CMAP CRISPR Knockout Consensus Signatures
Set type: gene perturbation
Association: gene-gene associations by differential expression of gene A following perturbation of gene B
Measurement: gene expression by L1000 assay

Increased expression (250):
DNMT3A, EIF1AY, ZDHHC6, RPS4Y1, GAPDH, KDM5D, ANP32E, MDFIC, CD200, POLE2, OLFM1, IFITM2, FTO, S100A7, IMPA2, PDZK1, ARID4A, PTK2, CDC20, NHERF1, CXCL12, SPC25, LTA4H, LY6D, BIRC5,
CRIP1, FXYD6, ASCL1, PSIP1, DLGAP5, GINS2, AGT, GSTA4, HMGB2, XPO7, SUB1, TFDP1, PRC1, KIF20A, CRABP2, SUMO3, HMGB3, HPGD, GCA, TSPAN7, NQO2, SLC27A2, SPINK5, TRH, P3H2,
OIP5, TDP1, TMEM14A, NTS, CACNA2D2, FABP7, ENO1, KIF5C, LGALS13, LIG1, L1TD1, ANXA6, SLC47A1, SERPINB4, CDCA4, PXDN, PSMB3, SFRP1, ALPL, SNCAIP, CCNA2, IFITM3, NUSAP1, SLC2A4RG, CRIP2,
ASF1B, ACAT2, ATP1A2, RNASEH2A, SERPINB3, PLAGL1, RBBP4, RUVBL1, SALL2, PBK, RPA3, PLP1, LMNB1, GPI, CEACAM5, ID4, PDE4B, EEF1A2, CHEK2, COMMD10, SNRPA, TIA1, TYRP1, APOBEC3A, PAFAH1B3,
TFF1, TPI1, SLC17A3, HBB, PUF60, PDGFD, GATM, GREB1, UQCRC2, SET, SERPINB9, CDKN2C, PRDX2, MATN2, TK1, DLK1, KRT13, PSMC3, PELI2, MCM5, RHOA, PIMREG, DDX3Y, HMGB1, PSAT1,
LY86, DCXR, SERPINE2, RAD51AP1, MPO, CDH2, PEX2, MTHFD1, CEP15, KIF15, TTN, PTH2R, MYBL2, CETN2, GALNT10, HMGN3, CEP170, SORL1, VBP1, PI3, SERPINB1, PDZRN3, HADHA, PRMT2, CAPNS1,
GPA33, PTTG1, LANCL1, IL17RB, TRMT5, PSRC1, SELENOT, CNOT8, NOVA1, PCLAF, ICMT, FBXO11, CDK2, DPYSL3, PIP4K2B, APOA1, DZIP1, CDCA3, PLK1, ITM2A, TPM4, PRIM1, NREP, NES, CLCA4,
SRSF1, RPL10, CRABP1, IFT52, ACTA1, SIRT3, TATDN2, EMP2, STMN1, PRKD3, HILPDA, NUP37, NEIL3, TOP2A, RBM3, FBL, C8orf33, BBOX1, POLR2I, XRCC6, AKR1B10, GINS1, CENPX, ZDHHC13, EAPP,
EMC2, FBXO5, CXCL14, AURKB, MAP2K6, BNC2, PDGFRL, CHMP2B, BDH1, GLT8D2, UGP2, GPM6B, OGN, PARPBP, TPBG, CALML4, ACE2, IFITM1, PITPNC1, SKA1, GEMIN2, GPC4, CYC1, SLC25A15, SNRNP25,
SLC35A5, NPR3, LASP1, PGD, FOXM1, TMEM38B, PGAM1, CCNF, KHDRBS3, SKIC8, ABHD10, FXYD1, RANBP1, SF3B3, MCM2, DCPH1, SNRPB, DNMT3B, LGALS1, TUBB2A, WDHD1, UGT2A3, ACADM, ADGRE1, ILF2

Decreased expression (249):
TM9SF3, GNAS, XIC, IFI27, GPNMB, TACSTD2, PERP, FTH1, TFPI2, DEGS1, BIK, DKK1, APOD, IFI6, JAG1, PEG10, RND3, GEM, SLC38A1, GADD45A, BLNK, MRPS16, HLA-DQA1, TUFT1, KLF5,
GPRC5A, MXRA5, KRT7, H2BC5, HSPA1A, NFATC3, ABCG1, AMIGO2, H2BC12, DEFB1, NVL, CXCL10, CTNND1, TNFRSF12A, EFNA1, PXDC1, SPOCK1, SLC31A2, CAMK2N1, HMOX1, ARHGAP29, IRS2, RRAGC, KCTD12, GLOD4,
ACSL3, INAVA, NT5E, GNA11, THBS2, ISG15, SGK1, ATF3, JUNB, NEAT1, ITGB4, IFI44L, ANXA1, NXN, AZGP1, HTRA1, SNAI2, RIN2, CTSD, SCARB2, PLAAT4, AQP3, SOX9, CTDSPL, MAP1LC3B,
IFIT1, KRT14, TRPM4, LAMC2, NEU1, WASL, ESF1, IER5, PTK2B, CDKN1A, BASP1, PSAP, H1-2, H2AC6, MGLL, CD4, CHI3L1, CXCL8, DOCK9, PICALM, ITGAV, SEMA3C, INPP4B, KLHL24, GPX3,
IPO13, CD163, APOL1, INTS6, AMOTL2, EHD1, FLRT3, CYP1B1, PDGFC, NKX3-1, TMBIM1, LAMB3, S100A11, CYP4B1, TAP1, FN1, VNN1, SYNGR3, DDX3X, UBE2L6, LIMCH1, OSBPL2, TNFAIP3, NBPF10, BHLHE41,
PRSS21, BBX, PDP1, MAFB, RRBP1, MIR22HG, RGCC, SSX1, EFNB2, NELL1, IGF2BP3, CCL20, C1orf54, CYBB, CHIC2, TAX1BP3, TIPARP, HMGA1, EGR1, SNHG32, ADAM9, RPS27L, ZSWIM8, PRSS8, MX1,
PLAAT3, EPHA2, GRN, IL1B, PLD3, G0S2, PLK2, DUSP10, TNFRSF10B, GPR137B, ITGA3, OSBPL3, IGF2R, HDAC9, GOLGA8A, ASAP2, SNX11, USP47, MVP, PLEKHM1, CNTN1, LY75, ABHD2, MBNL2, FEZ1,
ANKRD12, SMURF2, DGKA, BRD2, MAOA, SLC2A6, DNAJC6, F5, SAMD4A, CEBPB, EIF5B, BCAS1, PLXNA1, BTG1, ZNF91, SAT1, DUSP4, KLK11, TGM2, SOX4, KMT5B, CCN2, TNFSF10, HSPB1, C2,
RELB, KLK10, TOB1, LAMB1, CLGN, EXT1, PIEZO1, TSPAN1, MNT, SLC7A8, SLC20A1, TGFA, LIMK2, UCP2, IRF7, QPCT, MAP9, PIK3CA, LITAF, ZNF281, H2AC25, NFAT5, KLHL21, SQSTM1, ARAP2,
EPAS1, OSBPL10, TXNIP, FNTA, MSLN, KDM6A, PLBD1, ALCAM, EIF1AX, BAD, C1QB, ACSL1, SPON2, CDCP1, IFIH1, TPD52, LIMA1, MMP7, CSF1, GPX4, GALNT7, GDF15, POU2AF1, PRG2

Gene list: VAV1
vav 1 guanine nucleotide exchange factor. This gene is a member of the VAV gene family. The VAV proteins are guanine nucleotide exchange factors (GEFs) for Rho family GTPases that activate pathways leading to actin cytoskeletal rearrangements and transcriptional alterations. The encoded protein is important in hematopoiesis, playing a role in T-cell and B-cell development and activation. The encoded protein has been identified as the specific binding partner of Nef proteins from HIV-1. Coexpression and binding of these partners initiates profound morphological changes, cytoskeletal rearrangements and the JNK/SAPK signaling cascade, leading to increased levels of viral transcription and replication. Alternatively spliced transcript variants encoding multiple isoforms have been observed for this gene. [provided by RefSeq, Apr 2012] (NCBI Entrez Gene Database, 7409)
Link: https://ncbi.nlm.nih.gov/gene/7409
